Genes Down-Regulated In Genes Changed In Fragile X Syndrome iPSCs Vs Fibroblasts GSE21348
Mus musculus, Enrichr library HDSigDB Mouse 2021

Study: GSE21348
Set type: gene signatures collected for Huntington's disease research
Resource: https://www.hdinhd.org/

Genes (1203):
Aak1, Abca2, Abca6, Abhd2, Abi3bp, Ablim3, Abtb1, Acbd3, Acox2, Acox3, Actn1, Actr3, Acvrl1, Acyp2, Adam32, Adam33, Adam9, Adamts2, Adamts6, Adamtsl4, Adcy3, Adcy9, Adgre5, Adi1, Adrb2,
Aebp1, Afap1, Agpat3, Ahnak, Ahr, Ahrr, Aifm2, Ak1, Ak5, Akt3, Alcam, Aldh3b1, Alg13, Alg2, Amfr, Amotl2, Ampd2, Ang6, Angptl1, Ankrd13a, Ankrd28, Ankrd42, Anpep, Antxr1, Antxr2,
Anxa11, Anxa4, Anxa6, Ap1m1, Ap1s1, Ap5s1, Apba1, Apol6, Appl2, Arf4, Arfgap3, Arfgef2, Arhgap1, Arhgap10, Arhgap18, Arhgap21, Arhgap23, Arhgap24, Arhgap31, Arhgef12, Arhgef17, Arid5b, Arl1, Arl2bp, Arl4c,
Arl6ip5, Arl8b, Arsb, Arsj, Asap1, Asb8, Asph, Atg2b, Atg7, Atl1, Atl3, Atp10d, Atp11b, Atp13a3, Atp2b4, Atp6ap2, Atp6v0d1, Atp8b1, Atp8b2, Atp9a, Atxn1, Avil, Axl, B2m, B3gnt9,
Baalc, Bace1, Bace2, Bag2, Bag3, Bbof1, Bcap29, Bcl10, Bcl2l2, Bcl6, Bcl7b, Bcl7c, Bdkrb1, Bdnf, Becn1, Bend6, Bhmt2, Bicc1, Bin3, Birc2, Blzf1, Bmerb1, Bmp1, Bmp2k, Bmpr2,
Bnip1, Bnip2, Borcs7, Bri3, Bst1, Btbd6, Btbd9, Cab39l, Cacna1c, Calcoco2, Calhm2, Calu, Camk2n1, Camsap2, Cant1, Capn2, Capn3, Card6, Cars2, Casp4, Casp7, Cast, Cav1, Cav2, Cavin1,
Cbr3, Cbx6, Cc2d1b, Ccbe1, Ccdc149, Ccdc71l, Ccdc80, Ccdc91, Ccdc92, Ccdc9b, Ccn1, Ccn2, Ccn3, Ccpg1, Ccser2, Cd109, Cd151, Cd164, Cd248, Cd274, Cd302, Cd44, Cd47, Cd63, Cd68,
Cd99l2, Cdc42ep1, Cdc42ep2, Cdc42ep3, Cdh13, Cdk17, Cdkn1a, Cdkn2c, Cdr1, Cdr2, Cdyl2, Ceacam2, Cebpb, Cemip, Cep85l, Cercam, Cfap36, Cfap44, Cfb, Cfhr4, Cfl2, Chic2, Chmp3, Chmp6, Chpf,
Chpf2, Ciao2b, Cib1, Cited2, Ciz1, Ckap4, Clba1, Clcc1, Clcf1, Cldn11, Clec11a, Clip1, Clip4, Clk1, Clmp, Cln5, Cltb, Cmpk1, Cnpy4, Cnrip1, Cnst, Cntn3, Cog1, Col12a1, Col13a1,
Col15a1, Col16a1, Col6a2, Commd3, Commd8, Comt, Copb2, Copg1, Copz2, Coq10b, Coro1c, Cox7a1, Cpeb2, Cpeb4, Cpq, Crat, Creb3, Creb3l1, Crim1, Crot, Crtc3, Cryab, Crybg3, Cryl1, Csf1,
Csgalnact2, Cspg4, Csrp1, Cst3, Ctbs, Ctdsp1, Cthrc1, Ctif, Ctsa, Ctsb, Ctsd, Ctsk, Ctsl, Ctso, Ctss, Ctsz, Cttn, Cuedc1, Cxcl12, Cyb561a3, Cyb5r1, Cyb5r3, Cybrd1, Cyld, Cyp1b1,
Cyp20a1, Cyth3, Dab2, Dap, Dazap2, Dcaf6, Dcbld1, Dcbld2, Dcn, Dctd, Ddah1, Degs1l, Dennd3, Dennd4a, Dio2, Dip2c, Dkk3, Dlc1, Dmpk, Dnajb12, Dnajb4, Dnajc13, Dnajc3, Dock10, Dok1,
Dop1b, Dpf3, Dph1, Dpp7, Dpyd, Dram1, Dsel, Dst, Dstyk, Dtwd1, Dtx3l, Dusp1, Dusp10, Dusp14, Dusp18, Dusp5, Dynlrb1, Dynlt3, Dyrk3, Ecm1, Eda2r, Edem1, Eea1, Eef1akmt1, Efemp1,
Efemp2, Efr3a, Egfr, Egr3, Ehbp1, Ehd1, Ehd2, Eif5a2, Elf1, Elf4, Ell, Ell2, Elovl1, Emc3, Emp3, Eng, Epas1, Epg5, Eps8, Erbin, Ercc1, Ergic2, Erlec1, Etfdh, Ethe1,
Eva1a, Eva1b, Evc, Evi5l, Exoc3, Ext1, Ext2, F10, Fahd1, Fam114a1, Fam120c, Fam13b, Fam151b, Fam161b, Fam167b, Fam180a, Fam20c, Fap, Fas, Fbln5, Fbn1, Fbrs, Fbxl3, Fbxo25, Fbxo32,
Fbxo4, Fbxw5, Fcho2, Fchsd2, Fgf1, Fgf5, Fgf7, Fgl2, Fhl2, Ficd, Fitm2, Fkbp10, Fkbp14, Fkbp9, Flacc1, Flna, Flot1, Fnip1, Fosl1, Fosl2, Foxd1, Foxf2, Foxl1, Frmd6, Fth1,
Fzd1, Fzd6, Gabpb2, Galns, Galnt10, Galnt15, Galnt5, Gas6, Gata2, Gbe1, Gbp2b, Ghdc, Ginm1, Git2, Glipr1, Glrb, Glrx2, Glt8d2, Gltp, Gmppa, Gna11, Gng10, Gng11, Gng12, Gnpda2,
Gnptg, Golga1, Golga2, Golga3, Golga4, Golga5, Golm2, Gpc1, Gpnmb, Gpsm1, Gpx8, Grem1, Gsdme, Gstm2, Gstm7, Gtf2h1, Gtf2ird2, Guk1, Gypa, H2bc12, Habp4, Hcfc2, Hdlbp, Heg1, Herc4,
Hexa, Hexb, Hfe, Hgsnat, Hic1, Hipk3, Hivep2, Hpcal1, Hps1, Hrh1, Hsd3b7, Hsdl2, Hspa12a, Hspb1, Hspb6, Hspb7, Htra1, Idua, Ier3, Ier3ip1, Ier5, Ifi27l2b, Ifi35, Ifi44, Ifit2,
Ifit3, Ifnar1, Ift20, Igfbp4, Igfbp6, Ighe, Igip, Iho1, Ikbip, Il10rb, Il11, Il15ra, Il17ra, Il1r1, Il6, Il6st, Il7, Il7r, Ilk, Inpp1, Inpp5k, Irak3, Irak4, Irf1, Irf9,
Irs2, Islr, Isy1, Itga11, Itgb1bp1, Itgb5, Itgbl1, Itpripl2, Jak1, Jcad, Jchain, Jhy, Junb, Kank2, Kat2b, Katnal1, Kazald1, Kcnk2, Kcnma1, Kctd10, Kctd11, Kctd18, Kctd21, Kdelr2, Kdelr3,
Kif13a, Klf2, Klf6, Klhl21, Krcc1, Krtap1-4, Krtap9-21, L3hypdh, Lacc1, Lamb2, Lamp1, Lamp2, Larp6, Lasp1, Lats2, Layn, Lgals1, Lgals3, Lima1, Lmna, Lmo7, Lnpep, Lox, Loxl1, Lpar1,
Lpcat2, Lpgat1, Lrp1, Lrp10, Lrrc2, Lrrfip1, Lrrk2, Ltbp2, Ltbp3, Ltbr, Ly96, Lysmd3, Lyst, Lztr1, Maff, Mafk, Mageh1, Malat1, Mamld1, Man2b2, Map1a, Map1lc3b, Map3k2, Map3k20, Map3k3,
Map3k5, Map3k6, Map3k7cl, Map4k5, Mapkapk2, Mapre3, Marveld1, Mbd2, Mbnl1, Mbnl2, Mboat2, Mcfd2, Mdfic, Me3, Mecp2, Med10, Med8, Medag, Mef2d, Mfsd1, Mgat1, Mgat2, Mgat4b, Mgll, Mical2,
Mideas, Miga1, Mir22hg, Mmp14, Mmp19, Mmp2, Mob3a, Mocs2, Mok, Morc4, Moxd1, Mpc1, Mpp4, Mr1, Mras, Mrc2, Mrgprf, Msantd3, Msc, Msra, Msrb3, Mtdh, Mtf1, Mtss2, Muc1,
Mul1, Mvp, Mxd4, Mxra7, Myadm, Mybl1, Myh9, Myo1b, Myo1c, Myo5a, Myof, Naaa, Naaladl2, Nab2, Nabp1, Nagk, Napa, Nav1, Nav3, Nbeal1, Nbl1, Ndel1, Ndst1, Nedd4, Nek11,
Nek7, Nenf, Nexn, Nf2, Nfatc2, Nfe2l2, Nfic, Nfil3, Nfix, Nfkb1, Niban2, Nin, Nipal2, Nipal3, Nlrc5, Nmi, Nmnat1, Nmrk1, Nmt2, Nnmt, Npas2, Npr2, Npr3, Nptn, Nr1d1,
Nr1d2, Nr1h2, Nr3c1, Nrg1, Nrp1, Nsmaf, Nsrp1, Nt5e, Ntan1, Ntf3, Ntm, Ntn4, Nucb2, Nupr1, Optn, Orai2, Osbpl3, Osbpl5, Osmr, Osr1, Ostf1, P3h3, P4ha2, P4ha3, Pacs1,
Pam, Pamr1, Pard3b, Parp10, Parp3, Parp9, Parva, Pcgf5, Pcyt1a, Pdcd1lg2, Pde4dip, Pde7b, Pde8a, Pde8b, Pdgfra, Pdgfrb, Pdlim4, Pdp1, Pdxk, Pdzd11, Peak1, Penk, Phc3, Pheta2, Phex,
Phf11c, Phkg1, Phlda2, Phlda3, Phldb1, Phtf2, Pi4kb, Piezo1, Pigg, Pigm, Pink1, Pitrm1, Piwil4, Pkd2, Pkig, Pla2g15, Pla2r1, Plagl1, Plbd2, Plcd3, Plec, Plekha2, Plekha4, Plekhf1, Plekhg4,
Plekhm1, Plin3, Plk3, Plp2, Plpp3, Plppr2, Plscr3, Plscr4, Plxna3, Pml, Pmm1, Pnpla2, Pnpla8, Podn, Pofut4, Poglut3, Polh, Polk, Popdc1, Popdc3, Postn, Ppara, Ppard, Ppm1f, Ppp1r11,
Ppp1r12a, Ppp1r15a, Ppp1r18, Ppp2r3a, Ppp2r5b, Ppp3cb, Prdm8, Prelp, Prkaa1, Prkaca, Prkag2, Prkca, Prkce, Prkd1, Prnp, Prr16, Prrx1, Prxl2c, Psmb8, Psmb9, Ptger2, Ptges, Ptgfr, Ptgir, Ptgis,
Ptgs1, Ptgs2, Ptpn21, Ptx3, Pura, Pxdc1, Pxk, Pyroxd1, Qsox1, Rab11fip5, Rab22a, Rab23, Rab2a, Rab32, Rab3gap1, Rabgef1, Rac1, Rap1a, Rasa3, Rasa4, Rbck1, Rcan1, Rcn1, Rcn3, Reck,
Recql, Reep3, Reep5, Rela, Rer1, Retreg2, Rev3l, Rexo2, Rftn1, Rfx2, Rfx8, Rgmb, Rgs10, Rgs4, Rhoc, Rhog, Rilpl1, Rin1, Ripk1, Rmdn2, Rnasel, Rnd3, Rnf103, Rnf11, Rnf115,
Rnf149, Rnf6, Rnh1, Rock2, Rp2, Rps27l, Rps6ka2, Rps6ka3, Rps6ka4, Rrad, Rraga, Rragc, Rras, Rrbp1, Rsu1, Rtl6, Rtl8a, Rtn4, Rubcn, Rufy2, Runx1, Runx2, Rusc2, Rxrb, S100a13,
S100a16, S100a3, S1pr1, Samd9l, Samtor, Sar1a, Sar1b, Sarm1, Sbds, Sbno2, Scamp2, Scamp3, Scara3, Scarb2, Scarf2, Sccpdh, Scp2, Sdc4, Sdccag8, Sdf4, Sec14l2, Sec22b, Sec23a, Sec24d, Sec31a,
Sec61a1, Sec62, Sel1l, Selenos, Sema3c, Serinc1, Serpinb7, Serpinb8, Serpine1, Sertad1, Sertad2, Setd7, Sfxn3, Sgcb, Sgcd, Sgce, Sgip1, Sgk1, Sgsh, Sh3bp4, Sh3glb1, Sh3kbp1, Sh3pxd2a, Shisa4, Shoc2,
Sil1, Sirpa, Sirt2, Slain2, Slc12a4, Slc16a7, Slc20a1, Slc22a4, Slc25a25, Slc25a32, Slc25a43, Slc25a45, Slc25a51, Slc2a10, Slc30a1, Slc30a7, Slc31a2, Slc35b2, Slc35b3, Slc35c1, Slc35e1, Slc35f5, Slc39a13, Slc41a2, Slc43a3,
Slc46a3, Slc4a4, Slc61a1, Slc8a1, Slc9a9, Slc9d1, Slit2, Smad9, Smarcd3, Smpd1, Smtn, Smurf2, Snai2, Snap29, Sned1, Sntb2, Snx18, Snx19, Snx29, Snx3, Snx33, Snx9, Soat1, Socs3, Socs5,
Sod3, Sorbs3, Sp100, Sp110, Sp140, Spata18, Spire1, Spocd1, Sppl2a, Sptlc2, Sptlc3, Spty2d1, Sqor, Sqstm1, Srgap1, Srgn, Srpx, Ssh1, Sspn, Ssr2, St3gal1, St3gal4, St6galnac6, Stag1, Stam2,
Stambpl1, Stard13, Stat1, Stat6, Stc2, Sting1, Stk17b, Stom, Stoml1, Stx12, Stx2, Stxbp5, Sumf1, Surf4, Susd1, Susd6, Syde1, Sync, Syne1, Syne3, Synj1, Sytl3, Szrd1, Tacc1, Tagln2,
Tanc2, Tango2, Tank, Taok3, Tapbpl, Tbc1d19, Tbc1d2, Tbc1d20, Tbc1d25, Tbc1d2b, Tbc1d8b, Tbc1d9, Tbl2, Tbx3, Tbx5, Tcea3, Tceal1, Tceal9, Tcirg1, Tcp11l1, Tctn1, Tesk1, Tex2, Tex261, Tex264,
Tfe3, Tgfb1i1, Tgfbr2, Tgfbr3, Tgoln2, Thbs1, Thbs2, Thra, Thsd1, Ticam2, Timp1, Timp2, Timp3, Tinf2, Tiparp, Tk2, Tln1, Tm9sf1, Tmbim1, Tmbim4, Tmco1, Tmco4, Tmed3, Tmed5, Tmem115,
Tmem117, Tmem119, Tmem120a, Tmem127, Tmem165, Tmem167b, Tmem171, Tmem175, Tmem184b, Tmem204, Tmem214, Tmem222, Tmem263, Tmem267, Tmem43, Tmem50b, Tmem71, Tmem9b, Tmf1, Tmod2, Tmprss11e, Tmsb10, Tmx3, Tmx4, Tnfaip6,
Tnfaip8l3, Tnfrsf10b, Tnfrsf11b, Tnfrsf14, Tnfrsf1a, Tnrc18, Tns1, Tns2, Tnxb, Tollip, Tom1, Tom1l2, Tor1a, Tor1aip1, Tor1aip2, Tpd52l2, Tpm2, Tpm4, Tradd, Tram1, Tram2, Trim25, Trim32, Trim38, Trim8,
Trio, Trnp1, Trpc2, Trpv2, Tsc22d2, Tshz3, Tspan4, Tspo, Tspyl2, Ttll11, Ttll3, Twf1, Twist1, Twsg1, Txlna, Txndc11, Txndc15, Txnrd1, Txnrd3, Uba7, Ube2a, Ube2b, Ube2q2, Ubr3, Ubxn6,
Ufm1, Ugcg, Uhmk1, Urgcp, Use1, Usp15, Usp47, Vamp3, Vamp5, Vasn, Vdr, Vegfc, Vgll3, Vim, Vkorc1, Vps26b, Vsir, Vstm4, Vti1a, Vxn, Washc3, Wdr1, Wdr13, Wdr45, Whamm,
Wipf2, Wnt5a, Wsb2, Xaf1, Yif1a, Yipf5, Zbtb1, Zbtb20, Zbtb38, Zbtb4, Zbtb41, Zbtb7a, Zcchc24, Zdhhc1, Zdhhc7, Zeb1, Zfhx3, Zfhx4, Zfp36, Zfp36l1, Zfpm2, Zfx, Zhx1, Zhx3, Zmpste24,
Zmynd11, Znfx1, Zyx
